Screen: Increased drug sensitivity in PANC-1, Gemcitabine 100.0 nM
Species: Homo sapiens
Database: BioGRID ORCS
Description: Phenotypic readout: cell proliferation
Cells: PANC-1 (Pancreatic Cancer Cell Line)
Setup: Drug Exposure, 6 Days, Gemcitabine 100.0 nM
Phenotype: response to chemicals
Library: Brunello (human) (CRISPRn, knockout, Cas9)
Format: Pool, negative selection
Genes scored: 19114
Analysis: MaGeCK
Hit criterion: Score.2 (p-Value) < 0.05
Study: Bakke J (2019), PMID 30898113

Hits (1073):
SRSF12, TAF1C, OR52N5, GGPS1, TELO2, MYOM3, PSTK, SCAP, MRPL41, NFKBID, CRNN, VMP1, ILF3, MTIF2, SCO2, USP17L11, GOLGA6L9, PSAT1, HOOK3, TSNARE1, ALG13, CYC1, PLEKHM2, LUC7L3, LRRC14B,
LMTK3, SMARCB1, TSHZ2, CAMK1G, DNAJC9, NHLRC2, BDH2, MEN1, PSMA6, MED31, POLR1G, FAM170A, TRIM40, MRPS2, ACTR2, NDUFB4, ATP5PD, PSMB1, GEMIN7, EFCAB9, CCDC136, MRPL4, PPA2, STOML2, PHIP,
LYRM2, POLR3K, TTC4, CPSF1, USP22, TRAPPC4, ADAT3, RAD1, MRPL51, SPTBN2, CDIPT, OR10G9, ACSM4, ATP6V0C, NSMCE3, NUDT19, PRM1, CPT1B, SPDYE6, TIMM10, FOXD4L6, SETD1B, SLC2A1, ALG1, HEMK2,
CNOT9, WAS, MARS2, TWNK, RAMAC, C8orf33, PRMT1, CINP, ASCC1, KLHDC7A, CPVL, ANKRD28, SNX10, KLK13, TCP1, B4GALT2, UQCRC1, PTPN23, PSMG1, CDS2, RUFY4, MCAT, ACTR10, OSBPL8, CSNK1A1,
ATP6V1D, SPATA31A5, SFXN3, OPA1, WDR3, SLC30A9, COLCA1, EXOC3L4, DHX35, STIL, MUS81, COMMD3, MRPL34, KRTAP3-2, DUSP4, CBARP, WFDC10A, IMP3, CUL3, LEMD2, CFAP70, PRSS8, HAP1, SLC6A9, JUNB,
CDC42, RBX1, KANK2, UNC79, DNAJB1, NAA38, FAXC, NTNG1, LONP1, ZBTB35, ERCC3, RPS10, FDXR, ATP6V1C1, PUS3, UBTFL1, LOC388436, ABCA6, PUM1, LSG1, DOHH, CEACAM20, ASPSCR1, GAPDH, AP1G2,
MRPS16, CARD9, ZNF501, NUAK1, MIPEP, CIMAP1C, OR6K3, CNTNAP3B, MCM5, DPH3, PHLDB1, RFC2, TARS1, MIS18A, STRIP1, PTPMT1, MTMR3, DPP3, EPB41, HMGA1, PSMG3, YARS1, SAFB, MRPS18A, FA2H,
ARF1, CELA1, CDK2, TKFC, SACS, PGK1, THOC3, GAL3ST3, NAPG, UROD, EXOSC3, RPL19, UBR4, FZD7, PROX1, LTB4R, ATP6V1B2, H2AC11, SGTA, TNFRSF19, LCN15, KHK, GALNT9, LAS1L, CLC,
LTV1, OMD, PKD1, RTN4RL1, TTI1, SRSF7, NSUN2, ERBB2, KLK6, FGFBP3, LSM5, KIAA1217, PEX19, KLHL26, DDX41, DCPS, ADGRF5, UPP1, SYNPO, MCPH1, ICAM3, DNLZ, PRR27, EML3, ZCCHC13,
WDCP, UBE2G2, IMP4, ILF2, ZPR1, C3orf22, SCML1, RPA2, CNPPD1, DAND5, EGR2, VAMP3, ALG11, MSX2, RASSF8, GOLIM4, INSL4, MAPRE1, NELFB, TADA2A, ELK1, CTU2, SMC2, SPINT1, OR2A2,
MED4, ABT1, RMP64, TCIM, MUL1, ZNF570, MTRR, ADGRE3, RTTN, ELP5, BANF1, SCAF1, IGF2R, CRIPTO, PTCD3, ROMO1, SDAD1, RNF123, CNTLN, RAC2, FBXO6, MTG1, SCARA3, ZNF155, UNG,
CSH1, RPS24, TFB2M, UQCC1, TMPRSS7, CARNS1, TOP2A, ZNF655, DPYSL4, B3GNT9, EEFSEC, RPL7, ANKRD35, TRIM10, ATXN1, SOBP, GPHRA, ZCRB1, CCL14, CT45A3, THAP11, ALDOA, SAP130, ETV7, TMEM200A,
ZP3, NHS, CD46, CDKN1A, GOLGA6L4, GATAD2A, PCNT, TBCB, PRMT5, ZBTB7A, CRTC3, TAMM41, COQ3, POLR2B, CDK4, PAICS, SNX8, PSMG2, SHLD1, MYO7B, ASIC3, PAGE2B, COP1, HACD2, BACE1,
MCEE, LOC100652758, CSNK1D, MARCKSL1, RSL24D1, KRTAP13-1, DNAJC11, TMEM11, NR1H4, TNRC6C, SMIM20, METAP2, ALG10B, NELFA, RHOT2, RDH13, ERCC6, ST6GALNAC4, GNL3, HYPK, RAB3A, AP2A1, H4C11, GRIK5, NSA2,
AIRIM, MAP3K12, YPEL5, PFDN1, NAA15, MED29, NDUFB5, FAM229A, NRBP1, MARS1, NPIPB3, RBM18, MRPS18C, RPAIN, OR2T2, RFXAP, ZBTB45, ZNF202, MYH6, DICER1, TP53I11, TIMELESS, MPP1, CDX2, RPE65,
GABRB3, MED26, PRR35, OR6T1, MAPK1, SLC5A8, PAGE4, LEFTY1, RPL31, POLR1C, ANKMY2, RRP36, NEUROG2, PDIA3, PLK1, ERCC2, TRMU, SHOC1, EMC1, LAMTOR3, SOX14, MFN2, TSC1, JMJD7-PLA2G4B, TMEM41A,
PPID, NUDCD2, EI24, NAGPA, PSRC1, PLD1, ANKIB1, DDX21, RPEL1, BMS1, NOTUM, SLC47A2, GASK1A, PLGLB1, KDM4B, LXN, SRP14, HMOX2, PRRX2, P2RY13, UBA3, ALG1L2, NAIP, ARHGEF12, CDC34,
GJA1, PELO, EED, GRSF1, ZNF436, MBD3L3, SCUBE1, AAR2, DYNLRB1, POP7, KCNQ2, SAFB2, ZNF658, NDUFB10, NGRN, ANKRD13C, SEMA4F, PELI1, VCAM1, SSTR1, HAPLN2, PUM3, GPR161, FAU, APP,
TANGO6, ETV2, SOD1, LRAT, OSGEP, SPMAP2L, GEMIN6, PPFIA2, LRRC4, AGFG2, ZNF280A, KCNA5, SH3PXD2B, POLR2J3, UXT, C6orf163, MAPK4, DERL2, TMSB15A, MRRF, SRP9, PSMD1, PTX4, PCID2, TRMT5,
SS18L2, DMAC2, BMERB1, FGD4, XPO5, S100A12, TEX101, TRIM67, VHL, MIA3, TRIAP1, SDHC, C3AR1, POLG2, OR5K3, TSPYL5, FDX1, OTOP3, HSPD1, SMC4, IGFBP5, HEPACAM2, PYCR1, PRR7, POFUT1,
NDUFS2, OLIG1, MICOS10-NBL1, BRD4, NMD3, AQP10, CACNG4, TYW3, LCP2, ASB5, ABCC9, CFAP95, NAA30, EPHB6, OR2T3, LRRTM2, C2orf81, CPSF4, RAB5A, SPATS2, FABP2, FGF6, HBEGF, MALSU1, SNAP91,
ALDH4A1, ALDH7A1, PCDHGA12, OR51L1, C12orf43, L3HYPDH, DYNC1LI1, ISCA2, TMEM130, ESRRG, PSMC4, CENPC, TSGA10, COG4, TET1, RTL8A, SBDS, CHMP3, IL36R, WDR24, PEX14, USP17L10, ESPL1, SEPSECS, EIF2AK4,
CCN1, SMPD4, SORBS1, SFI1, MVD, GATB, PTP4A3, GATD1, ATP13A5, ERBB4, PRDM9, NR3C1, KRTAP10-6, CCNC, NR4A1, ARPC4, DUSP15, MMP3, ADPRS, ADGRG5, AGTRAP, RAB30, TIPE2, CEP41, DTNB,
COX8A, RACK1, GAN, DRD3, RAB20, TFAP4, RPS6KB2, HIRA, TMEM131, ADAMTSL5, OR2T35, ADAD2, OR2AG2, OLFM2, RPL26L1, F12, BTBD8, CARTPT, NUP42, RCC1, WDR1, LPXN, SYNDIG1, SWI5, KMT5A,
WDR43, MIA2, PRDM6, MED6, SARNP, CTDSPL2, CDC37L1, OBP2A, ATXN7L3, LHFPL7, KLK4, NDUFA2, OR4A15, RAD51, IAPP, ZNF250, DKC1, NT5C3A, UHRF1, SLC25A19, CGB3, TYSND1, RNPC3-DT, MAL, INTS5,
CPSF3, GMFG, ISY1, TKT, EXT2, ZAR1L, TNFSF13, PIGT, METTL23, SH2D4A, EEF2KMT, MRE11, RENBP, OR5F1, COX4I1, VSIG8, SUN2, CIAO1, CENPM, KLRC4, MSI1, C14orf39, PRORP, ASAP1, SRRM1,
SSU72, SP140L, INO80, RBFA, PRIM2, NELFCD, H2AC6, CNOT3, NOL4L, ITGA11, POTEB, MMP24, POLR2E, KRTAP9-2, ZBED10P, NOP53, CAMKK1, LCN2, LOC100129697, KCNJ4, SPATA31A1, TAS1R1, NEDD4L, MLEC, NCALD,
METTL16, TAF7L, ADPRH, DCST1, RUVBL2, CD3G, RPP21, KRI1, LST1, AFG2B, CTPS1, MBIP, CNFN, MMP25, IGBP1, JKAMP, ZCCHC9, NOA1, SLC27A4, MID1, TESMIN, TIGD3, GBP1, LTBP3, OR7G2,
TINF2, CPO, CAMSAP2, KLF13, PCDH19, ANKRD17, ICOSLG, CTR9, LMNB2, MROH9, FCMR, ADD2, CPB1, TRA2B, ARHGEF5, ACHE, TGIF2-RAB5IF, CLEC4D, BLMH, XRCC6, STARD7, TNFRSF25, LSM6, COPS3, MBNL3,
IL2RB, HSBP1, FXN, CLEC12A, MRPS12, PEX11G, HOXA1, RNGTT, ZNF574, ASAP3, UPF1, TOMM22, RCL1, ACTG1, OR5K4, CHD3, MMEL1, CCL8, ZNF438, SELENOT, GABRP, MPHOSPH9, SLC35B1, SRPX2, SRD5A3,
CILK1, SRARP, LSM11, SLC25A47, MUSTN1, SCN8A, MTRF1L, RNF225, ZSCAN22, MMP12, SLC9A3, L3MBTL2, LGALS14, ZNF416, ARL3, BEND7, ZNF883, ALKBH3, RARS2, PMVK, FAM151A, TLE6, PDE2A, RPL15, RAI1,
CDC25A, CENPA, PCDHGA3, PIAS3, ART3, STRN3, ESS2, CAPN8, BRPF1, SON, CIDEC, C18orf54, C17orf107, CRHR2, IPO7, ONECUT2, HAUS4, WDR73, OR4D1, ZMYND8, CTH, ATN1, COPS2, TFAM, CNOT12,
FAM135A, RAD17, WDR25, PXDNL, CCDC13, MAB21L4, ZMIZ1, SPDYE2, SLC7A10, DSC2, CMPK1, FTMT, OR2A12, PBOV1, USP17L19, FLI1, C11orf87, MRPL54, C8orf82, VPS52, OLFML3, TTYH1, SLC35D4, MAPK3, KTI12,
UTP4, ILRUN, MORN1, FMNL3, GINM1, MPHOSPH6, NDUFAF8, ADSL, ITGA3, ACTR1A, H2BC10, MX2, FZD2, ZC3H15, PCDHGC5, GPHRB, HYOU1, EXOC6B, F2RL1, EEF1G, ZFAT, TPX2, ST6GAL2, AURKC, ELOB,
SLC9A6, FRMD4B, MKX, TCP10L3, HSBP1L1, NOC4L, RBM17, DDX23, NIN, OR2F2, LINGO4, SRRM3, CCDC134, LETM2, DSCC1, PPAN, PPP2R5B, GGT1, PRR5-ARHGAP8, RACGAP1, DUT, CDC16, SHCBP1L, KLF1, LRRC52,
CDH24, PDLIM5, EPS8L1, DNPEP, CBS, PHETA1, CHAT, KCNV2, ITIH4, PPP4C, C19orf33, SPAG9, C15orf32, ALMS1, SLC26A7, CCDC174, TCEAL9, PAXBP1, RBM10, GOLGA6L6, NUP214, MAZ, CDC123, SNAP23, SMN2,
ENTPD7, LMBRD2, FGF10, PIH1D2, STRC, PPP1R8, OR1L1, ZNF587B, PDCD11, RPL27, GRAMD2A, PSMD7, OSBP, SCN3B, CASP4, NDUFA11, GBP2, HAUS8, LPIN1, DST, RUVBL1, HBG1, PATE1, OR4D9, UFL1,
RIIAD1, NRG2, FARSB, BCL11A, ZNF474, ZNF280B, PPP1R15B, CTSV, HSPA6, MDM2, SMG5, FGF16, NEK2, CIT, EMD, GPR45, PABPC1, PET117, COA5, GBE1, TNFRSF10A, KBTBD6, RPL37A, CITED1, PLK4,
PPHLN1, CREB3L2-AS1, SPTAN1, RPS6KA1, AGAP11, CYP4X1, KCNC4, IL12RB1, TMEM178A, FOXO3, PCIF1, SIRT7, RAB3GAP1, ARHGAP11B, C1orf56, TUFM, GPR55, TAFAZZIN, NACC1, CFAP20DC, PDE4D, ENDOU, TSLIG3B, SLC25A42, PRAMEF33,
RPL17, LGALS13, AFG3L2, SLC6A16, MAPK14, CCDC183, SMARCC2, ALOX5AP, TSPY8, ENTPD2, SPTBN5, B3GALNT1, ASNSD1, COQ2, CGB2, MITF, GJB2, 101927655, RHBDL3, SLC51B, ORC3, RBM48, PCYT1A, ADGRG1, SPRR2D,
RNF17, RSRP1, PRPF6, CABIN1, ZNF516-DT, POFUT3, FOSB, GPC3, GTF2H4, MIR1-1HG, ZNF778, PALM2AKAP2, ATG9A, PHLDB2, PSMD8, COX18, DNAL4, C14orf132, TLN1, LRRC59, KCTD13, PRRT1, DAB2, SRSF1, DUSP6,
UQCC2, PHF8, CHPT1, MOCS3, GOLGA6A, PAQR3, TIPIN, RPS15A, LRRC8A, MUC5B, PALB2, DHX33, SIDT1, ECI1, ALOX15B, DEGS2, ADCYAP1, NRP2, MAGEA2B, DDX10, VSX2, CNPY2, TRAPPC6B, PAX2, GLMP,
EXTL2, CDC6, CTCF, ARHGEF38, DPEP2NB, SLC26A3, RTCB, ZNF812P, USP49, PSMB9, C1RL, ZNF620, NDUFS8, RFT1, THNSL1, FBXO5, MTRNR2L3, NOC3L, MLLT6, EPB41L1, ATP6V1H, KIAA1191, TGFB3
